Organism: Homo sapiens
Source: Harmonizome dataset LINCS L1000 CMAP Signatures of Differentially Expressed Genes for Small Molecules
Set type: small molecule perturbation
Association: gene-small molecule associations by differential expression of gene following small molecule perturbation
Measurement: gene expression by L1000 assay

Increased expression (50):
- ITM2A (integral membrane protein 2A)
- MXRA7 (matrix remodeling associated 7)
- AKR1C3 (aldo-keto reductase family 1 member C3)
- SLC38A6 (solute carrier family 38 member 6)
- GRB10 (growth factor receptor bound protein 10)
- AKR1C2 (aldo-keto reductase family 1 member C2)
- RGS1 (regulator of G protein signaling 1)
- SERPINF1 (serpin family F member 1)
- MERTK (MER proto-oncogene, tyrosine kinase)
- MNAT1 (MNAT1 component of CDK activating kinase)
- SNAPC1 (small nuclear RNA activating complex polypeptide 1)
- RPS11 (ribosomal protein S11)
- CSF2RB (colony stimulating factor 2 receptor subunit beta)
- HGF (hepatocyte growth factor)
- IFITM1 (interferon induced transmembrane protein 1)
- RPL38 (ribosomal protein L38)
- ADGRG2 (adhesion G protein-coupled receptor G2)
- ENPP1 (ectonucleotide pyrophosphatase/phosphodiesterase 1)
- GPM6B (glycoprotein M6B)
- NPM1 (nucleophosmin 1)
- CYP4B1 (cytochrome P450 family 4 subfamily B member 1)
- TFPI (tissue factor pathway inhibitor)
- IFI27 (interferon alpha inducible protein 27)
- KRT5 (keratin 5)
- DACH1 (dachshund family transcription factor 1)
- MECOM (MDS1 and EVI1 complex locus)
- EIF5A (eukaryotic translation initiation factor 5A)
- TIMP3 (TIMP metallopeptidase inhibitor 3)
- HLA-DQA1 (major histocompatibility complex, class II, DQ alpha 1)
- TMEM47 (transmembrane protein 47)
- PTGDS (prostaglandin D2 synthase)
- SPRY1 (sprouty RTK signaling antagonist 1)
- PIP5K1B (phosphatidylinositol-4-phosphate 5-kinase type 1 beta)
- MMP10 (matrix metallopeptidase 10)
- COL3A1 (collagen type III alpha 1 chain)
- RPL37A (ribosomal protein L37a)
- S100A8 (S100 calcium binding protein A8)
- ATP6V1D (ATPase H+ transporting V1 subunit D)
- ST3GAL5 (ST3 beta-galactoside alpha-2,3-sialyltransferase 5)
- SIX1 (SIX homeobox 1)
- PODXL (podocalyxin like)
- 1060P11.3
- SCGB2A1 (secretoglobin family 2A member 1)
- LSM1 (LSM1 homolog, mRNA degradation associated)
- PPM1A (protein phosphatase, Mg2+/Mn2+ dependent 1A)
- FUT8 (fucosyltransferase 8)
- MUC16 (mucin 16, cell surface associated)
- CDC50B (cell division cycle 50 P4-ATPase accessory subunit B)
- CAP2 (cyclase associated actin cytoskeleton regulatory protein 2)
- FGFR1 (fibroblast growth factor receptor 1)

Decreased expression (45):
FBXO21 KCNS3 PRSS3 PLAT GOLGA8A TMX4 IGFBP2 DUSP1 CD52 F13A1 LGALS4 CDKN1C PPARG TUFT1 FHL1 PHLDA2 COL11A1 COL10A1 NMU HPGD PDLIM5 ABCC4 GAL PRKAR2B CD44
TNC MLLT11 LEF1 BTG1 GSTM3 RAB31 PBX3 CDH1 HTATIP2 RHOBTB3 GALNT12 ZNF331 ABCC5 C1R RUFY3 SFRP4 TLE4 EEF1A2 IGFBP5 MAP7

Gene list: BRD-K50168500_canertinib_HEPG2_24_h_0.04_um
